Set: Fulvestrant_A-172
Species: Homo sapiens
Database: Harmonizome dataset Tahoe Therapeutics Tahoe 100M Perturbation Atlas
Description: Fulvestrant perturbation in A-172 cell line (Tahoe Therapeutics)
Set type: drug perturbation
Association: gene-drug perturbation associations by differential expression of gene following drug perturbation
Measurement: gene expression by RNA-seq

Increased expression (100):
SPARC, AKAP12, PLAT, TRIO, ABCA1, IGFBP3, DCBLD2, NDRG1, UBC, IFIT2, LOXL2, PODXL, DLG1, SERPINE1, SLC5A3, MYADM, BHLHE40, SRRM2, ELL2, LAMC1, KCNMA1, SH3BP5, MSN, SLC39A11, COL8A1,
DST, DCAF6, NFE2L1, NFAT5, CD109, P4HA1, CRIM1, SETD5, TENM3, ABCC4, ADAM17, ADAMTS6, AVL9, HSP90AB1, TANC2, SPIRE1, MAP4K4, SIPA1L3, TIMP2, RPS6KA2, SH3PXD2B, FNIP1, TPM3, TM4SF1, ITCH,
FNDC3B, TAOK1, LRCH3, STC1, CTNNA1, KDM6A, ZEB1, PLOD2, TNIP1, SEPTIN9, TFPI, MLLT10, PBX3, SLC22A23, CLU, PPFIBP1, TENT5A, KMT2E, SFTPA2, SEMA5A, ATP2B4, ATP13A3, RHOA, CD99, TRPC1,
AKT3, ADAM19, ZBTB7C, COPA, RABGEF1, SDC4, ZNF638, EGLN1, HILPDA, APP, COL6A1, HIP1, FNIP2, PALM2AKAP2, PDK3, BSG, SUPT6H, YWHAQ, APPBP2, LPCAT2, MSI2, SECISBP2L, CAMSAP1, MTR, EIF4G2

Decreased expression (100):
TMSB10 HSPA5 VIM GAPDH S100A10 TPT1 STAT1 MT2A MEIS2 CENPF RPL35A MX2 PTMA IFI16 HLA-B PDE4D MDM2 IFITM3 SAMD9 MARCKS RPLP1 CDH13 RPL23 CALM1 PRRC2C
TOP2A KLF6 RPL34 CALM2 RNF213 SMC4 HSP90B1 ARL6IP1 RRBP1 HNRNPA2B1 GARS1 RPS8 RPS6 RPL12 AHNAK PARD3 TMSB4X NAP1L1 PTK2 RPLP0 LMNA THBS2 LGALS1 RPL37A HSP90AA1
RPS19 SYT1 ZBTB20 ACTG1 DIRAS3 SON S100A6 RPS24 RPL28 NAMPT IFITM1 LOX VCL TEAD1 IER3 IMMP2L IRF2BP2 BTG1 CCND1 RIGI GBE1 UBE2D3 CEP112 FBXL7 HSPB1
B2M WDR45B IFI6 PJA2 LOC112694756 FTL ANKIB1 VDAC1 ARPC2 LMO7 MATR3 CCT6A TMTC2 ANLN RPL36 NALF1 RPLP2 SP100 IFIH1 HMGB2 MKI67 CXCL8 PARP14 SH3BP2 DNAJA1
